Gene set: Oligodendroglioma C0028945 human GSE4290 sample 251
Species: Homo sapiens
Database: Enrichr library Disease Perturbations from GEO
Study: GSE4290
Set type: genes differentially expressed in disease samples or models against controls
Resource: http://www.ncbi.nlm.nih.gov/geo/

Up-regulated or higher (257):
MT-ND2 EEF2 RPL7 ODC1 PHB2 COX8A NKAIN4 HEY1 RPL28 DYNLT1 MT-ND4 MALAT1 EEF1G ATP5F1A SOX4 RPLP0 C3orf70 EEF1A1P9 MT1X LGALS1 LRRC8A TXNIP PVALB BAALC ID4
NME1 RRAGD NCAN RPS26 RPL9 CSRP2 ANXA6 MIR9-1HG GNB1 HACD3 LASP1 PRR11 GABARAP RPS2 SPP1 TUBB2B KARS1 SERPINA3 PPP1CC CNN3 TMSB15A RPL41 RACK1 PTPRZ1 SELL
RPL8 AMZ2 SLC25A6 PKM CSPG5 CDK2AP1 RPL17 LRP4 MT-CO1 LHFPL3 MIR9-2HG TOMM7 EIF3E PON2 HBA1 SLC1A2 RPS3 SNHG6 EDNRB RPL3 ZMAT3 DDIT4 GLUL FJX1 PLTP
APOC1 RPS8 H3-3B CLU DPYSL3 MARCKS UQCRQ PJA2 UBC SRI PLPP3 ANKRD20A9P HSPB8 RAB31 NACA4P MORF4L1 ZEB1 RPL34 PAPSS1 EEF1A1 GDF1 RPL35 CCL4 HSPA8 CCL3
MT-CO3 DTNA PMP2 HAPLN4 CD99 CD81 SCG3 IGFBP7 BANF1 PRXL2A TMEM100 FKBP5 HES6 ALDOC GPX3 NAP1L1 MRPL33 SUMO2 LOC728825 ID2 PTN HIF1A DCAF6 KCNJ16 C12orf57
RPL27 AGT RPL39 NBPF20 TIMP4 HSP90AB1 AARS1 NR1D2 RPLP0P6 MAP2 NEFH LPL ID3 NES RPL18AP3 PNRC1 AHCYL1 RPSA COX20 KPNB1 YBX1 AQP4 PTTG1IP H2AZ1 LDHB
DBI HSPB1 DCX TCF4 RPN2 DNAJB14 SOX11 RPS25 FAM107A ARL6IP1 RASD1 SSR4 LAPTM4A RPS13 SELENOK RPL12 LOC100289333 GAPDH NMB CHCHD2 KLRC1 NEFL ADGRG1 RPS21 RPS14P3
TMSB4X SOX8 ISG15 FABP7 TIMP3 SRPX RPL24 CPE SEC61G SCRG1 ABAT COXFA4 IFNG SSR2 TMT1A NDRG2 NME7 RPS3A CST3 ALDH2 PSMC5 PSD2 SRP14 SNRPG GFAP
EIF3CL MAP1B VCAN NFKBIA BCHE SPARC RPL13 RAP2A CADPS2 SNN UQCRB RAB13 CAND1 CDK4 SOX9 MT-ATP6 SULF2 RPS29 ANXA5 TNPO1 SOX2 ALDOA SLC1A3 SPARCL1 CCND2
PCDHGA12 SMOC1 EEF1A2 CD63 SCRN1 LRRC37A2 PTMAP5 IGFBP2 HTRA1 HBG2 PRPF19 CDC42EP4 NDUFA13 ATP1A2 ADCYAP1R1 APOE RPL23 GTF2IP1 ZBTB20 RPS4Y1 MT-ND3 DDR1 MT3 ID1 H3P6
ITGAV PCSK1N RPL6 HERPUD1 ISCU SLC25A5 NTRK2

Down-regulated or lower (343):
ACTG1, ACTR10, ADGRB2, AIF1L, AK5, AMPH, ANKS1B, ANLN, ANO3, AP3S1, APLP1, APOD, APP, ARF3, ARPP19, ASH2L, ASPA, ATL1, ATP1A3, ATP1B1, ATP5MJ, ATP5MK, ATP6V0B, ATP6V0C, ATP6V0D1,
ATP6V0E2, ATP6V1B2, ATP6V1G2, ATP8A1, B3GAT1, BASP1, BEX1, BEX2, BEX3, BEX4, BEX5, BIN1, BLCAP, BRI3BP, BSN, BTBD3, C1orf115, C21orf91, CA11, CACNA2D1, CALM3, CAMK2B, CAP1, CAP2, CAPN3,
CARNS1, CCDC92, CCL18, CCL2, CCN1, CERCAM, CERS2, CLDN11, CLDND1, CMTM5, CNDP1, CNP, CNTN2, CNTN3, COPG2IT1, COX7A2L, CREG1, CRYM, CSDE1, CTSH, CX3CR1, CYFIP2, CYP46A1, DBNDD2, DDHD2,
DDN, DNAJB2, DNAJC6, DNM1, DPYSL2, DUSP1, DYNC1I2, DYNLL1, DYNLT3, EDIL3, EFHD1, ELOVL1, ENOPH1, ENPP2, EPB41L3, EPDR1, EPS15, ERC2, ERMN, EVI2A, F3, FA2H, FABP5, FAM107B, FAM171A1,
FBXL16, FBXO7, FGF13, FKBP1A, FOS, FTH1, GABARAPL2, GABBR1, GABBR2, GABRA5, GABRB1, GDA, GDI1, GHITM, GLDN, GLTP, GMFB, GNAI1, GNG10, GNG3, GOLGA7, GPR37, GPRASP1, GRM3, GUCY1B1,
HBB, HK1, HMGN3, HNRNPA1, HPCA, HPCAL4, HPRT1, HSPA1A, HSPA2, IER2, IGSF8, INPP1, IPO13, JUND, KCNH8, KIAA0930, KIF5C, KIFAP3, KLC1, KLHL2, KLK6, LAMP1, LAMP2, LAMP5, LANCL1,
LARP6, LDHA, LDOC1, LGI3, LHPP, LIMCH1, LINC00844, LINC01002, LMTK1, LOC100506725, LOC399491, LPAR1, LRP11, LUZP6, LY6H, LZTS3, MAGEH1, MAL, MAN2A2, MAP1LC3A, MAP2K1, MAP4K4, MAP7D1, MAPK6, MARCKSL1,
MAST3, MDH1, MIR1244-3, MLLT11, MMD, MOAP1, MOBP, MOG, MT1E, MT1HL1, MTCH1, MYADM, MYRF, NAP1L5, NAPB, NDN, NDRG1, NDRG4, NECAP1, NELL2, NFASC, NNAT, NPIPB5, NPTN, NPTX1,
NPTX2, NPTXR, NPY, NRBP2, NRN1, NSG2, OAT, OLFM1, OMG, OPALIN, OXCT1, P2RY12, PAIP2B, PAK3, PAQR6, PCDH9, PDE2A, PDE8A, PDYN, PGM2L1, PGRMC1, PHACTR3, PI4KAP1, PIP4K2A, PKD1P1,
PLD3, PLEKHH1, PLK2, PLLP, PLPPR4, PLS3, PNMA8A, POLR2I, PPA1, PPP1R14A, PPP3CB, PRDX1, PRKACB, PRR18, PRRG1, PSD3, PTGDS, PTK2, PTP4A2, QDPR, RAB40B, RAB6A, RAC1, RAP1GAP2, RAPGEF4,
REEP5, RELN, RETREG1, RGPD4, RHBDD2, RHOU, RNASE1, ROGDI, RPL19, RPS18, RRAGA, RTL8C, RTN3, RYR3, SCG2, SCG5, SCN3B, SCOC, SEC14L5, SELENOW, SEMA4D, SEPTIN3, SEPTIN4, SERINC1, SERPINI1,
SH3GL2, SH3GL3, SHTN1, SLAIN1, SLC17A7, SLC31A2, SLC39A10, SLC6A1, SLC9A6, SNAP91, SNCA, SOWAHA, SOX10, SOX2-OT, SPOCK1, SRSF5, SST, STK39, STMN2, STMN4, STUM, STX1A, STXBP1, SYN1, SYN2,
SYNGR3, SYNPR, SYT11, SYT17, TAC1, TAFA1, TAGLN3, TBCB, TCEAL3, TCEAL7, TERF2IP, THBS2, TJAP1, TM2D3, TMEFF1, TMEM125, TMEM14A, TMEM235, TMEM59L, TMSB10, TP53INP2, TPPP, TPRG1L, TRIM2, TUBB2A,
TUBB4A, TUSC1, UBE2E2, UCHL1, UGT8, UQCRFS1, USP32P2, VSNL1, WASF1, YWHAG, YWHAH, YWHAQ, YWHAZ, ZCCHC12, ZCCHC24, ZFP36, ZNF536, ZNF706
